Organism: Rattus norvegicus
Source: Enrichr library DrugMatrix
Set type: genes differentially expressed in rat or human cells and tissues after a compound
Resource: https://ntp.niehs.nih.gov/drugmatrix/

Up-regulated or higher (294):
Cpt1a, Tbca, Serpina3m, Tob2, Ephx1, Wdfy1, Vtn, Cr1l, Cuta, Agt, Rpl12, Ndufs2, Stard10, Pgap2, Stat3, Macrod1, Araf, Atp5f1d, Rnase4, Lamtor2, Emc3, Psma6, Tat, Commd6, Rarres2,
Scp2, Nedd8, Wbp2, Stat2, Cisd1, Serf2, Degs1, Ccs, Retsat, Anpep, Dnajb9, Papola, Galnt2, Rpl29, Comtd1, Ugt2b15, Slc2a2, Mrpl18, Plg, Selenoi, Fabp7, Cox7b, Cdo1, Tmem256, Fth1,
A2m, Rps19, Rbis, Ace, Gnpnat1, Itpa, Cpne3, Ndufa3, Slc10a1, Cela1, Apoa1, RT1-Da, Pacsin3, Asgr2, Fads2, Cdc42, Hsd17b2, Rdh5, Glmp, C9, Ubl4a, Abhd14b, Mrps16, Crb3, G0s2,
Atp2b1, Tm4sf4, Trap1, Cpb2, Fbxo9, Orm1, Txn1, Mpc1, Plpp3, Fkbp1a, Acox2, Nme3, Mrps18b, Ehhadh, Adh1c, Hadhb, Tnf, Rraga, Fh, Sds, Trappc6a, Pfkfb1, Cyb5a, Selenof, P4ha2,
Tmem248, Iah1, LOC679725, Use1, Enpp1, Masp2, Smad5, Nipsnap1, Ints13, Lamtor4, P2ry2, Tgm2, Slc38a4, Mcee, Ddx24, Prelid1, Ptgis, Clic2, Mgst1, Pex19, Adtrp, Park7, Rps20, Tmbim6, F10,
Lamtor1, Cd302, Mrpl41, Kmt2b, Bri3, Slc37a4, Dio1, Lman1, Serpina10, Ddx6, SULT1C1, Rpl39, Bsg, Clp1, Sert1, Gldc, Cyp17a1, Itih3, Atp5mc1, Bcas2, Rnd2, Lamp2, Stmp1, Atp6v1a, Upb1,
Dhrs1, Csde1, Prkar2a, Babam2, Tmem14c, Otc, Proc, Acaa1b, Fmc1, C1qbp, Tmem205, Atp5pb, Icam1, Rps6, Gstt3, Zfhx4, Rps15, Mgat4b, Gnmt, Selenop, Prdx4, Fbp1, Decr1, Dhrs7, Abca8a,
Nit2, Rps17, Ndufb10, Cox14, Echs1, Fads1, Churc1, Wdr83os, Timm10, Polr2i, Atp5mc3, Cox7a2l, Txndc12, C4bpa, Gabarap, Ebpl, Spp2, Fgb, Timm17a, Pck1, Creg1, Map3k12, Acaa2, Higd2a, Tor1a,
Jade1, C18h18orf32, Lcat, Gdf15, F5, Secisbp2l, Mrpl14, Hmox1, Pfdn1, Uxt, Apoa2, Ppp1ca, Cxxc5, Fuca1, Desi2, Ca3, Ctsc, Ifrd1, HIST1H4B, Kcnt1, Cdh1, Ppp3ca, Ldha, Unc5a, Klkb1,
Nr2f2, Itih4, Copz1, Tpt1, Grhpr, Tmem176a, Ndufb5, Mrpl53, Rdh16, Pold4, Atp5mc2, Acp3, Pex39, Mat1a, Cideb, Bola1, Gpat4, Alb, C5h1orf50, Rnls, Mbl1, Coa5, Vps29, Mrps31, Usp2,
Cycs, Pttg1ip, Cyp7a1, Gemin6, Farsb, Csad, Slc40a1, Rps10, Uox, Fcgrt, Lrpprc, Ak3, Pbld1, Cenpi, Ndufb8, Hp, Fam111a, Ethe1, Atp5mf, Sar1b, Cstb, Slc25a25, Slc27a2, Nupr1, Ctsl,
Cops9, Tmt1a, Cp, Man2a1, Cisd3, Ndufb11, Ang, Tmem223, Atp5po, Cd14, Mxd4, Gstm1, Serpina3n, Cfi, Med21, Wfdc2, Sephs2, Nrbp2, Klf15

Down-regulated or lower (306):
Hmga2, Stap2, Acss2, Cyp3a23-3a1, Tagln2, As3mt, Tyrobp, Osgin1, Irf7, Rbm8a, Mgmt, Csrp1, RGD1565889, Gck, Glyatl2, Tmem97, Plac8, LOC100910973, Nap1l4, C1qc, Il1rap, Ddc, Rbp1, Ftcd, Psma5,
Ube2l6, C1qa, Alad, Cyp2c22, Mif, Dstn, Uba2, Rps8, Aldh3a2, Pah, Bkgd, Macroh2a1, Gbe1, Tsku, Swi5, Mrps5, Scarb1, Cyp2f4, Stac3, Shmt2, Egfr, Cept1, Apcs, Cyp3a9, Acsl4,
Srsf5, Rrp7a, Ier2, Vdac3, Aldh6a1, Aadat, Gk, Pnrc1, Papss2, Dpys, Sult2a1, Hspa5, Mtarc2, Cyp4f6, LOC100125365, Emc10, Tacr1, Arap1, Ankrd13c, Abcf1, Cyp2c6, Ran, Atp5f1a, Srd5a1, Fbxo7,
Lsr, Nsdhl, Avpr1a, Mdh2, Kynu, Diaph1, Ccng1, Acad8, Ppa1, Pon1, Nr1h3, Igfbp3, LOC120101643, Phb2, Gars1, Clta, Adora3, Inmt, Lypla1, Pgap6, Apoc1, Nrep, Ldhal1, Khk, Gjb1,
Psmb7, Cyp1a2, Ltbp4, Puf60, Slco2b1, Hacl1, Aadac, Immt, Nfib, Rpsa, Slc22a7, Uqcrc2, Ghdc, Osbpl9, Katnbl1, Dlg1, Serpina3c, Clpx, Enpp3, Zfand6, Plbd2, Ube2b, Apoa5, Psma4, Ammecr1l,
Anapc2, Glod5, Azgp1, Gc, Mpp1, Pacc1, Comt, Acads, Mrpl28, Gamt, Adhfe1, Pkdcc, Abcb6, Oas1k, Cyp2c11, Hadh, Sec11a, Nlgn2, Cyp2a2, Map2k5, Akr1d1, Fbxw5, Furin, Mtch2, Acly,
Gckr, Hmgn1, Adra2b, Adi1, Hrg, Pecr, Sult1a1, Abcc6, Kank1, Prodh1, Sc5d, Slc38a3, Reep6, Popdc2, Psmb3, Nudt4, Plk2, Cd74, Idi1, G6pc1, Sars1, Dus1l, Kmo, Pitpnb, Rai14,
Nme2, Ubqln1, Xpo7, Fetub, Pemt, Pabir1, Vps51, Cxcl9, Pmpca, Msmo1, Tmem135, RGD1563521, Pxmp2, Psmc2, Txnip, Tmem147, Snw1, Tbce, LOC366772, RGD1565157, Ndufv2, Nedd4, RGD1564906, Sdc2, Tubb4b,
Cops4, Echdc1, Sult1e1, Cth, Akr1c14, Laptm4b, Pgrmc1, Tst, Prph, Ces1c, Dram2, Uqcrh, Pdia3, Rcbtb2, Cavin3, Tcp1, Asic3, Mpnd, Nr1h4, Mrpl15, Lhpp, Erlin1, Dgat2, Psmd3, Insig2,
Pklr, Akr7a3, Carhsp1, Sub1, Tmed2, Maob, Ahcy, Smim14, Enpep, Stmn1, Banf1, Pdia4, Canx, Ephx2, Abcb11, Net1, Dpyd, Cul3, Acadl, Cyp2e1, Fcna, LOC685548, Ubl3, Sypl1, Fabp1,
Rps11, Ccl6, Hnrnpm, Apoe, Alas2, HSD3B, Hspa8, Zc3h15-ps3, Baat, Fasn, Ccdc126, P4hb, Spon2, Mrps23, Urah, Pon2, Cmbl, Serpind1, Ndufb7, Cbs, Gdi2, Acsl1, Ibsp, Ybx3, Vegfa,
Tmcc2, Cpn1, Mrps7, St3gal6, Isca2, Zfp36l1, C3, Gsta3, Hao2, Myh9, Ei24, Cyp3a18, Ugp2, Glul, Pmvk, Xirp1, Tmed9, Sigmar1, Asgr1, Arhgef19, Gsta2, Bckdhb, Tgoln2, Hsd17b6, Nqo1,
Sparc, Tln2, RGD1309362, Pgk1, Raly, Kcna2

Gene set: Azathioprine-54 mg/kg in Water-Rat-Liver-5d
